troglitazone-1173
Homo sapiens, Harmonizome dataset CMAP Signatures of Differentially Expressed Genes for Small Molecules

Set type: small molecule perturbation
Association: gene-small molecule associations by differential expression of gene following small molecule perturbation
Measurement: gene expression by microarray

Increased expression (99):
ABHD2, ACAN, AGBL5, AKAP13, ALDH1L1, ANKRD2, ARHGDIA, ARL2BP, BAX, BCL7A, CACTIN, CAMKK2, CAMSAP2, CCT6B, CD36, CDC25C, CHRM3, CHRNA6, CPT1A, CREBZF, CRYL1, CTSH, CYB561, CYP3A5, DAPK1,
DGKG, DNAJC1, DOHH, DYM, DYRK1A, ELMO2, ENTPD7, EPHX1, FAM50B, FCMR, FLNB, GAS7, GCFC2, GLIPR1, GRIP2, H2AX, H2BC15, HMOX2, HOXA9, IGFBP5, IL24, IL27RA, IQSEC1, IQSEC2, ITSN1,
KLHDC10, LRP2, MCCC2, MCM9, MRM1, MRPS12, MSRB2, MTHFR, MUC3A, MXD3, NRP1, OR7E47P, OXCT2, PAK4, PARD3, PBXIP1, PCSK7, PHF20, PI4K2A, PTBP3, RAB11FIP3, RBM48, RC3H2, RHEB, RPS6KA4,
RUNX1, SBNO2, SCARB1, SGSM3, SLC31A1, SLC35A2, SMAD5, SMUG1, SNRPN, SPN, STK3, SYDE1, SYNJ2, TM4SF5, TMT1A, TOP3A, TRAIP, TRPC5, TYRO3, UNC119B, UNC5B, ZBED8, ZBTB38, ZNF345

Decreased expression (98):
SLC2A5, ZDHHC11, POR, ARG1, ZFAND3, ITGAX, ETV4, TERT, GSTZ1, MKNK2, MBIP, UPP1, ZNF528, ENO2, SKIC2, RGS13, TEC, FOXO3, RGS16, ACAD10, RGS19, RPA4, ATG2A, STBD1, SCAP,
PTDSS2, MACF1, DHRS3, NOL6, JMJD4, MRGBP, GNL1, NCF1C, BNIP3L, ZNF468, CCNJ, TRIM16, RPL13P5, CCL4, ZNF675, MACROD1, TMEM156, TMEM209, PDP1, IL4R, TRIB1, WWC2, TRIP10, RGS2, ZNF282,
PAQR4, DOLK, LRRC47, NDRG1, RHOBTB1, SRD5A3, FCGR2B, ZFP36, UBE2O, TMA7, ADAM23, HLX, SERINC5, FGGY, FADS2, NCS1, CD69, BNIP3, TXLNG, TPCN1, SLC6A8, LRRK1, JUNB, LSP1, AHR,
PIP5K1C, RFWD3, TGFBR3, NFIL3, PLCG2, HCAR3, CEL, IKZF5, CHAC1, SOAT1, MYLIP, ULK1, TOMM40, F3, PFKFB3, ATF3, TUBA3C, MUL1, ADM, MAP3K20, ANKRD13C-DT, EIF2AK3, BLM
